Pentoxifylline_NCI-H460
Homo sapiens, Harmonizome dataset Tahoe Therapeutics Tahoe 100M Perturbation Atlas

Pentoxifylline perturbation in NCI-H460 cell line (Tahoe Therapeutics)

Set type: drug perturbation
Association: gene-drug perturbation associations by differential expression of gene following drug perturbation
Measurement: gene expression by RNA-seq

Increased expression (100):
TPT1, CYP1B1, VIM, GDA, PITPNC1, ADAMTS6, CD55, SLC7A2, FN1, NRCAM, FTH1, PCBP3, GAPDH, DCBLD2, RPS24, CDH11, SERPINE2, TFPI2, NPAS2, PDLIM5, COL8A1, VCL, RPLP0, TMX4, CTSC,
TBXT, SH3KBP1, MFF, S100A6, BMERB1, PSD3, SRGAP1, RPL35A, TGFBI, TFPI, NEK7, RPL36A, PHLDB2, DOCK5, RPL31, RPLP1, RASSF8, TBC1D8, SOX4, STC1, HLA-A, RPL34, SEMA3A, RTN1, GRAMD1B,
LAMC1, RPS25, RPL9, SPTBN1, RPL12, EPB41L3, RAB3B, TM4SF1, NT5E, HLA-B, ZEB2, RPL7A, PTPN12, WWTR1, NT5C2, HSPA8, EXT1, NFE2L2, KPNB1, MAP3K20, GPRIN3, KYNU, PRKACB, RPL26, RPS16,
EFNA5, DUSP4, RPS8, BCAR3, PJA2, RPS6, LOC112694756, CCDC68, IGFBP3, TRIM56, TMSB4X, SAMD4A, SLFN5, SLC25A37, RPS12, OSMR, CFLAR, PAPSS2, BZW1, BDNF, RACK1, NAMPT, RPS27A, CTSL, INHBA

Decreased expression (100):
- HSP90B1 (heat shock protein 90 beta family member 1)
- HSPA5 (heat shock protein family A (Hsp70) member 5)
- PDE3A (phosphodiesterase 3A)
- PDE10A (phosphodiesterase 10A)
- SPAG9 (sperm associated antigen 9)
- GBE1 (1,4-alpha-glucan branching enzyme 1)
- PDE4D (phosphodiesterase 4D)
- DPP10 (dipeptidyl peptidase like 10)
- CTBP2 (C-terminal binding protein 2)
- NALF1 (NALCN channel auxiliary factor 1)
- P4HB (prolyl 4-hydroxylase subunit beta)
- LSAMP (limbic system associated membrane protein)
- SMYD3 (SET and MYND domain containing 3)
- LIMCH1 (LIM and calponin homology domains 1)
- ERO1A (endoplasmic reticulum oxidoreductase 1 alpha)
- KMT2C (lysine methyltransferase 2C)
- DDIT4 (DNA damage inducible transcript 4)
- HERC4 (HECT and RLD domain containing E3 ubiquitin protein ligase 4)
- NUP58 (nucleoporin 58)
- PTPRM (protein tyrosine phosphatase receptor type M)
- ABL2 (ABL proto-oncogene 2, non-receptor tyrosine kinase)
- UBA6 (ubiquitin like modifier activating enzyme 6)
- WDR43 (WD repeat domain 43)
- HSPA9 (heat shock protein family A (Hsp70) member 9)
- HNRNPU (heterogeneous nuclear ribonucleoprotein U)
- PCBP2 (poly(rC) binding protein 2)
- CNOT1 (CCR4-NOT transcription complex subunit 1)
- CXCL8 (C-X-C motif chemokine ligand 8)
- RBPJ (recombination signal binding protein for immunoglobulin kappa J region)
- GARS1 (glycyl-tRNA synthetase 1)
- MCL1 (MCL1 apoptosis regulator, BCL2 family member)
- SPOCK1 (SPARC (osteonectin), cwcv and kazal like domains proteoglycan 1)
- MAP4K4 (mitogen-activated protein kinase kinase kinase kinase 4)
- ZNF638 (zinc finger protein 638)
- ESYT2 (extended synaptotagmin 2)
- MARCHF1 (membrane associated ring-CH-type finger 1)
- KMT2E (lysine methyltransferase 2E (inactive))
- WARS1 (tryptophanyl-tRNA synthetase 1)
- TRIO (trio Rho guanine nucleotide exchange factor)
- FAM13A (family with sequence similarity 13 member A)
- CADM2 (cell adhesion molecule 2)
- LRPPRC (leucine rich pentatricopeptide repeat containing)
- RBM39 (RNA binding motif protein 39)
- HNRNPC (heterogeneous nuclear ribonucleoprotein C)
- KDM6A (lysine demethylase 6A)
- ZC3HAV1 (zinc finger CCCH-type containing, antiviral 1)
- SLC2A3 (solute carrier family 2 member 3)
- RAB7A (RAB7A, member RAS oncogene family)
- NBAS (NBAS subunit of NRZ tethering complex)
- FOSL1 (FOS like 1, AP-1 transcription factor subunit)
- NDRG1 (N-myc downstream regulated 1)
- EGR1 (early growth response 1)
- TPD52 (tumor protein D52)
- NR4A2 (nuclear receptor subfamily 4 group A member 2)
- CHD1 (chromodomain helicase DNA binding protein 1)
- COPA (coat protein complex I subunit alpha)
- GRB10 (growth factor receptor bound protein 10)
- MAML3 (mastermind like transcriptional coactivator 3)
- EZR (ezrin)
- FTL (ferritin light chain)
- RUNX1 (RUNX family transcription factor 1)
- ATP1B3 (ATPase Na+/K+ transporting subunit beta 3)
- POLR2A (RNA polymerase II subunit A)
- PUM2 (pumilio RNA binding family member 2)
- GOLGA4 (golgin A4)
- CTIF (cap binding complex dependent translation initiation factor)
- BIRC6 (baculoviral IAP repeat containing 6)
- SUCO (SUN domain containing ossification factor)
- NR4A3 (nuclear receptor subfamily 4 group A member 3)
- MORF4L2 (mortality factor 4 like 2)
- ANXA1 (annexin A1)
- IARS1 (isoleucyl-tRNA synthetase 1)
- CAMTA1 (calmodulin binding transcription activator 1)
- HELZ (helicase with zinc finger)
- RICTOR (RPTOR independent companion of MTOR complex 2)
- ASCC3 (activating signal cointegrator 1 complex subunit 3)
- ARIH1 (ariadne RBR E3 ubiquitin protein ligase 1)
- TAF1D (TATA-box binding protein associated factor, RNA polymerase I subunit D)
- AKT3 (AKT serine/threonine kinase 3)
- TOP1 (DNA topoisomerase I)
- NR4A1 (nuclear receptor subfamily 4 group A member 1)
- NUFIP2 (nuclear FMR1 interacting protein 2)
- HYOU1 (hypoxia up-regulated 1)
- CDC73 (cell division cycle 73)
- USP34 (ubiquitin specific peptidase 34)
- QKI (QKI, KH domain containing RNA binding)
- SCD (stearoyl-CoA desaturase)
- LUC7L3 (LUC7 like 3 pre-mRNA splicing factor)
- USP3 (ubiquitin specific peptidase 3)
- NCOR2 (nuclear receptor corepressor 2)
- PSMD14 (proteasome 26S subunit, non-ATPase 14)
- UBAP2L (ubiquitin associated protein 2 like)
- RNF145 (ring finger protein 145)
- DYRK1A (dual specificity tyrosine phosphorylation regulated kinase 1A)
- GFPT1 (glutamine--fructose-6-phosphate transaminase 1)
- PSME4 (proteasome activator subunit 4)
- CRIM1 (cysteine rich transmembrane BMP regulator 1)
- HNRNPA2B1 (heterogeneous nuclear ribonucleoprotein A2/B1)
- MGAT5 (alpha-1,6-mannosylglycoprotein 6-beta-N-acetylglucosaminyltransferase)
- OLA1 (Obg like ATPase 1)
